Organism: Homo sapiens
Source: Enrichr library LINCS L1000 Chem Pert
Set type: genes differentially expressed after treatment with a drug or compound
Resource: https://clue.io/

Up-regulated or higher (64):
ABAT, ACAT2, AGR2, ALOX15B, CEACAM6, COL14A1, CSTA, CUX2, CYP51A1, DHCR24, DHCR7, DHRS2, EBP, ERG28, FADS1, FASN, FDFT1, FDPS, FZD5, GLUL, GPX2, GREB1, H2BC5, HMGCR, HMGCS1,
HOMER2, HSD17B7, HSPB8, IDI1, IL1RN, IL6R, INSIG1, KLK11, KRT13, KRT15, LDLR, LPIN1, ME1, MSMB, MSMO1, NEU1, NHERF1, NSDHL, PGD, PNPLA3, POLD4, PTN, RAMP1, RAP1GAP, RBM47,
RDH11, S100P, SC5D, SCD, SERPINB4, SFRP4, SLC15A2, SQLE, TCN1, TFF1, TMBIM6, TMEM97, TSC22D3, TSPAN8

Down-regulated or lower (36):
- AXL (AXL receptor tyrosine kinase)
- IGLJ3 (immunoglobulin lambda joining 3)
- JCHAIN (joining chain of multimeric IgA and IgM)
- LAGE3 (L antigen family member 3)
- SLC43A3 (solute carrier family 43 member 3)
- CCN2 (cellular communication network factor 2)
- MT1G (metallothionein 1G)
- CA1 (carbonic anhydrase 1)
- GADD45A (growth arrest and DNA damage inducible alpha)
- MAFF (MAF bZIP transcription factor F)
- MT1HL1 (metallothionein 1H like 1)
- TUBB6 (tubulin beta 6 class V)
- IGKV1-5 (immunoglobulin kappa variable 1-5)
- MT1X (metallothionein 1X)
- PLAGL1 (PLAG1 like zinc finger 1)
- TNS3 (tensin 3)
- CRIM1 (cysteine rich transmembrane BMP regulator 1)
- HSPA2 (heat shock protein family A (Hsp70) member 2)
- CYB5R2 (cytochrome b5 reductase 2)
- ID1 (inhibitor of DNA binding 1)
- IGKV4-1 (immunoglobulin kappa variable 4-1)
- HOXB2 (homeobox B2)
- F3 (coagulation factor III, tissue factor)
- MT1H (metallothionein 1H)
- MICAL2 (microtubule associated monooxygenase, calponin and LIM domain containing 2)
- LXN (latexin)
- IGHM (immunoglobulin heavy constant mu)
- CPM (carboxypeptidase M)
- SLC26A2 (solute carrier family 26 member 2)
- TPM1 (tropomyosin 1)
- MT1F (metallothionein 1F)
- THBS1 (thrombospondin 1)
- EIF5A (eukaryotic translation initiation factor 5A)
- NNMT (nicotinamide N-methyltransferase)
- MT1E (metallothionein 1E)
- COL4A5 (collagen type IV alpha 5 chain)

Set: LJP005 BT20 24H-NVP-AEW541-10
